Silenced gene: TRAM2
Species: Homo sapiens
Database: CM4AI KOLF21J CRISPRi Gene Perturbation Atlas, Harmonizome

Up-regulated genes (235):
OSBPL1A, CARD16, ST6GALNAC2, C1orf105, KCND3, CFAP221, PLCL1, NDUFAF6, CARD18, HMGCS2, XAF1, ZFP3, KLF8, TTLL9, CELA3B, ADGRG1, DNAJB13, MYH2, SP7, TACR2, PLIN4, POU2F3, HCRT, CFAP119, EPOP,
SUN3, BTK, RAB9A, PAX3, CLEC19A, COL6A5, KLHL41, HBZ, SPDEF, LCT, SLC22A6, SMIM17, POF1B, SPINK1, MAL2, LHX9, CRABP2, NHSL3, TPBGL, LRRC19, ZNRD2, CATSPER3, MYL3, WNT11, NIPSNAP2,
DDC, KIRREL2, ASB5, CLPSL1, RNASEH2A, SLC6A1, GABRQ, GATA2, SLC7A4, LINC02798, VSX1, ASIC4, DMTN, SLC28A3, PVRIG, AKR1B10, CCNG1, CYSTM1, ITGAL, KLK6, DMRTC1, SLC25A28, CSRP3, CFAP47, DEFB131B,
CES4A, MYCT1, GP1BB, ELF3, TENT5C, H2BC3, TMEM88, CHAC2, TNFSF10, UPK3B, MSLN, ACOT1, SYTL5, ASCL5, SEPTIN14, CAPN9, KCNC2, THRB, PRG2, ADCY4, APOF, PKP1, STK32A, PRAP1, EBF4,
ACOT12, TNXB, FGF21, DRD2, UGT2A1, C20orf202, CD34, SMPD1, TRADD, IL4I1, IL36R, OR2A5, ITGB3, USP26, PRSS55, DCLK3, PRR29, RHOT2, CDKN2B, EVPLL, C7, IL5, ITGB7, IFIT2, CD300LG,
OR9H1, SLC25A41, CLRN1, CD53, NPPA, LIPH, DCDC2B, OR13A1, IZUMO4, ZNF99, DHH, RAB1B, KCNK9, IFT70B, CYP3A4, PHF24, AKR1B15, OR10G3, FRMPD1, KCNJ4, NKPD1, FCRLB, CNR2, NLRP10, PWWP2B,
CPLX4, IL17REL, LRRC32, GNAT2, TSHZ1, DNAH8, PXDC1, UGT2B4, A3GALT2, TTN, BNIP3, ALDH8A1, MTMR11, SYT5, AQP1, VSIG10L2, OLIG3, APLNR, ZNF219, EIF4G2, PDCD4, F5, C9, RAB5A, FNDC5,
FZD1, IZUMO3, TAS2R50, CHRND, ANKRD30B, GPR20, SHC2, APOL3, CFAP53, NME5, MRGPRE, CNPPD1, IL17RB, NAA11, CFAP45, DDX53, ARHGAP15, MYOM3, TBX1, PTGDR2, ZIC4, DRC1, H3-7, GRPEL1, HAPLN2,
TPH1, LRRIQ4, SASH3, OVGP1, PDE1B, TRPC5OS, OR2A25, CD48, OR2L5, CALCA, C1orf87, CFAP276, RHAG, H2BC1, SGCG, SHOX2, ANGPTL3, LAG3, CLDN5, TNS2, HTR3E, PAX7, F2, KCNV1, ENO3,
POU2AF2, HYAL3, GPR22, S100B, KCNE2, SMIM32, MSX1, ACSL5, MAFA, LOC122526780
